Farnesylthiotriazole
Homo sapiens, Enrichr library LINCS L1000 Chem Pert Consensus Sigs

Set type: genes differentially expressed after treatment with a drug or compound
Resource: https://maayanlab.cloud/sigcom-lincs/#/Download

Up-regulated or higher (247):
ADA, ADAMTS5, ADARB1, ADCY2, ADH1B, ADIPOQ, AFF1, AHNAK2, ANK2, ANTXR1, APBB2, AQP3, ARHGAP32, ARHGEF18, ARMCX2, ARPC1B, ASPN, ATP5MG, BCHE, BEX3, BEX4, BTBD3, C7, CACNA1A, CADPS2,
CBS, CCNE1, CD14, CD200, CD36, CDC20, CDK16, CEP57, CFD, CHD7, CHGB, CKAP4, COL10A1, COL15A1, COL3A1, COL5A2, CRISPLD2, CSRP1, CTSK, CTSO, CTSZ, CX3CR1, CYB5A, DBI, DCN,
DDR2, DPAGT1, ECM2, EDNRA, EGFL6, EHD3, EIF4G1, EMX2, ENO3, ENPEP, ESR1, EYA2, F13A1, FABP4, FADS1, FAM117A, FAP, FASTKD5, FBXL12, FGB, FIBP, FILIP1L, FMO1, FOLR1, FSD1,
G0S2, GAL, GAS1, GCG, GLDC, GLIPR1, GM2A, GNA15, GNAS, GPAA1, GREB1, HACD1, HBB, HBD, HMBS, HMGCS1, HNRNPL, HOOK2, HOXB2, HOXB6, HOXC6, HSPA8, HTR2B, IDH1, IGF1,
IL7R, IMPA2, INAVA, INSM1, IRAK1, IRF2, ITGA4, ITSN1, KANK2, KCNN2, KCNS3, KCTD12, KIF5C, KMT2A, KRT13, KRT15, KYNU, L1CAM, LAMB1, LAPTM4B, LBP, LDHA, LDHB, LEF1, LIMCH1,
LPL, LPP, LRIG1, LRP12, MAFB, MAGEA3, MAGEA6, MAN1A2, MAN2A1, MATN2, MEIS1, MFAP5, MGP, MREG, MRPS16, MSL1, MSL2, MYH10, NCAM1, NID1, NR2F1, NREP, NXF1, OBSL1, OLFML3,
PALMD, PANX1, PCOLCE, PCSK1, PCYOX1, PDLIM3, PDLIM5, PDZK1, PDZRN3, PFN2, PHYH, PITX1, PKD2, PLN, PPFIBP1, PPIG, PPP2R1B, PRKAR2B, PRUNE2, PTGER3, PUS3, RAG1, RAP2B, RBM4, RBMS1,
RCAN1, RHOQ, RNASE6, RNF144A, RRP8, RRS1, S100A8, S100A9, SC5D, SCG2, SCG5, SCGB1D2, SCGB2A1, SCGB2A2, SCN3A, SCNN1A, SCPEP1, SCUBE2, SERPINB2, SERPINF1, SEZ6L2, SFRP4, SHISAL1, SHOX2, SIKE1,
SLC30A1, SLC38A2, SLC39A4, SLC6A8, SLPI, SORL1, SOX11, SOX17, SOX4, SPCS3, SPON1, SPRED2, SRPX, SRPX2, STON1, STT3A, STUB1, TACSTD2, TBC1D1, TBC1D9, TCF4, TDO2, TFRC, TGFBR3, THBS3,
TIMM8B, TIMP4, TNC, TNFRSF21, TNFSF13, TNNC1, TOR1A, TRAPPC4, TUBB6, TYRP1, UBE4A, UCP2, VCAN, VPS28, WDR7, WIPF2, WT1, ZBED5, ZBTB1, ZFP36L2, ZNF281, ZW10

Down-regulated or lower (246):
ABCB1, ABCB4, ABCC1, ABCC3, ABHD4, ABL1, ABLIM1, ACAT2, ACSL5, ADIRF, AGPAT5, AGTR1, AKR1C3, ALDH5A1, ANXA3, APOC1, AQP9, ARPP19, ATP10B, ATP11B, ATP2B1, ATP8A1, ATP8B1, BCAM, BCAS1,
BCL11A, BEX1, BLNK, CA2, CALML4, CAMKK2, CAPN2, CBX3, CD34, CD55, CD69, CD9, CDC45, CDH17, CDO1, CEACAM6, CHI3L1, CHIC2, CHMP5, CHN2, CHST15, CKS2, CLCA1, CLDND1, CLU,
CNOT4, COL1A2, COMT, COPZ1, CORO1A, CPB1, CRELD2, CX3CL1, CXCL1, CXCL10, CXCL8, CXCL9, CYBA, CYP3A5, DAD1, DCXR, DIP2A, DMAC2L, DMBT1, DOCK4, DYNC1LI2, EIF1AY, EIF3B, EIF3D, EPS8,
EREG, ERGIC3, ETNPPL, EZR, F3, FAM3C, FBXW12, FCGR3B, FEZ2, FGF13, FGFR3, FGFR4, FOXG1, G3BP1, GALNT6, GBP2, GCA, GGH, GOLT1B, GPM6A, GPR37, GPRC5A, GPX2, GSTA4, HACD3,
HAUS2, HLF, HP, HPCA, HSPA4L, IFI27, IFI44, IFI44L, IFI6, IFIT1, IFIT3, IFITM1, IFITM2, IFRD2, IL18, IL1R2, IL2RG, ISG15, ITGB4, ITPR3, JUP, KCNJ2, KCNN4, KIT, KLK6,
KRT18, LGALS3, LGALS4, LIMK2, LYPD1, MAP3K8, MAP7, MBOAT7, MBTPS1, MERTK, MET, MKNK1, MORC4, MRPL40, MRPS30, MTHFD1, MUC13, MX1, MYLIP, MYO5C, MYRF, NANS, NCF4, NEBL, NFE2L3,
NOX1, NPIPB3, NR1D2, NTRK2, OASL, OLFM4, OXA1L, P4HTM, PADI2, PAN2, PARP12, PDGFA, PEG10, PENK, PIPOX, PLS3, POF1B, PON2, PPP2R2B, PRODH, PSMB8, PSMB9, PSMD10, PTPRD, PTPRN2,
QDPR, RAB5B, RACGAP1, RAD21, RBM3, RBM34, RHOB, RNASE1, RNF43, RPA3, RPS4Y1, S100P, SERPINA1, SERPINA3, SERPINB6, SGK1, SGMS1, SH3BP4, SHB, SHMT2, SHTN1, SLC12A2, SLC12A7, SLC16A1, SLC27A2,
SLC6A14, SLC7A11, SMARCA2, SNAP23, SNRPA1, SOX9, SPATS2L, SPINK4, SPP1, SPRY2, STAR, STXBP6, SULT1B1, SYT1, TAP1, TCN1, TESC, TFAP2A, TFF3, TFPI2, TGFA, TGFBI, TIMM9, TJP2, TLR4,
TM4SF1, TM9SF3, TMEM100, TMEM106B, TMEM176A, TRH, TRIB3, TRIOBP, TSPAN8, TUT7, UAP1, UBE2S, UBR7, VCAM1, WDTC1, XK, ZBTB38, ZFAND6, ZHX2, ZNF160, ZNF721
